Gene list: BRD-A75517195_thiazolopyrimidine_HCC515_24.0_h_40.0_um
Species: Homo sapiens
Database: Harmonizome dataset LINCS L1000 CMAP Signatures of Differentially Expressed Genes for Small Molecules
Set type: small molecule perturbation
Association: gene-small molecule associations by differential expression of gene following small molecule perturbation
Measurement: gene expression by L1000 assay

Increased expression (61):
1060P11.3, AARS1, ADA2, ARHGEF2, ASNS, ASPN, ATF3, ATF4, CARS1, CD163, CD55, CDKN1A, CEBPG, CTSL, CXCL2, CYP1A1, DDIT3, DPP4, DUSP6, FOSL1, GARS1, GRB10, HERPUD1, HMOX1, IFRD1,
JUN, KLF4, LAMP3, LMO3, MARS1, MTHFD2, NCF2, NIBAN1, NQO1, NUPR1, PCK2, PHLDA1, PRUNE2, RAB32, RAP1GAP, RBCK1, RCBTB2, RELB, SARS1, SERTAD2, SHMT2, SLC3A2, SLC7A11, STC2, TIPARP,
TRIB3, TSC22D3, TUBB2A, TUBB2B, TXNRD1, UCHL1, UPP1, VEGFA, WARS1, XBP1, XPOT

Decreased expression (41):
ID1 H2AX DSCC1 PCNA RBP1 SKP2 SST HSPA1A FEN1 ATAD2 CP IGFBP3 C3 LAPTM4B TMEM97 CCNE2 SFRP1 TGM2 MCM4 CYBA GINS1 HP MCM2 MCM3 KRT13
GINS2 HELLS SRSF2 HEXIM1 MCAM P4HA1 TFRC ASRGL1 MCM6 PRSS23 MXRA5 GAS1 CDC25A MUC16 GSTP1 BNIP3
